CPC007 MCF7 24H-geldanamycin-10.0
Homo sapiens, Enrichr library LINCS L1000 Chem Pert

Set type: genes differentially expressed after treatment with a drug or compound
Resource: https://clue.io/

Up-regulated or higher (140):
- DDX4 (DEAD-box helicase 4)
- LOXL1 (lysyl oxidase like 1)
- DSG2 (desmoglein 2)
- PXMP2 (peroxisomal membrane protein 2)
- CRH (corticotropin releasing hormone)
- DTL (denticleless E3 ubiquitin protein ligase adapter)
- CLU (clusterin)
- CNKSR1 (connector enhancer of kinase suppressor of Ras 1)
- HSPH1 (heat shock protein family H (Hsp110) member 1)
- GTF2H3 (general transcription factor IIH subunit 3)
- CNDP2 (carnosine dipeptidase 2)
- APIP (APAF1 interacting protein)
- UGDH (UDP-glucose 6-dehydrogenase)
- GAR1 (GAR1 ribonucleoprotein)
- MYLK (myosin light chain kinase)
- TG (thyroglobulin)
- GGPS1 (geranylgeranyl diphosphate synthase 1)
- AKT1 (AKT serine/threonine kinase 1)
- DLGAP1 (DLG associated protein 1)
- VWA7 (von Willebrand factor A domain containing 7)
- BLCAP (BLCAP apoptosis inducing factor)
- CCKBR (cholecystokinin B receptor)
- ZWILCH (zwilch kinetochore protein)
- STIMATE (STIM activating enhancer)
- MELK (maternal embryonic leucine zipper kinase)
- ADH5 (alcohol dehydrogenase 5 (class III), chi polypeptide)
- MIA2 (MIA SH3 domain ER export factor 2)
- PCM1 (pericentriolar material 1)
- AKIRIN2-AS1
- FOSL2 (FOS like 2, AP-1 transcription factor subunit)
- BLNK (B cell linker)
- CAMK2B (calcium/calmodulin dependent protein kinase II beta)
- CYP1A2 (cytochrome P450 family 1 subfamily A member 2)
- CDKN2D (cyclin dependent kinase inhibitor 2D)
- RAB21 (RAB21, member RAS oncogene family)
- ETV2 (ETS variant transcription factor 2)
- CRHR2 (corticotropin releasing hormone receptor 2)
- CAPN1 (calpain 1)
- SLC38A6 (solute carrier family 38 member 6)
- RBMS1 (RNA binding motif single stranded interacting protein 1)
- BTD (biotinidase)
- GHITM (growth hormone inducible transmembrane protein)
- DPM2 (dolichyl-phosphate mannosyltransferase subunit 2, regulatory)
- PPARG (peroxisome proliferator activated receptor gamma)
- CD81 (CD81 molecule)
- SPACA9 (sperm acrosome associated 9)
- DCLK1 (doublecortin like kinase 1)
- LARP1 (La ribonucleoprotein 1, translational regulator)
- ADCY9 (adenylate cyclase 9)
- MAN2B1 (mannosidase alpha class 2B member 1)
- CDKN1C (cyclin dependent kinase inhibitor 1C)
- SYNGR3 (synaptogyrin 3)
- AKR1C2 (aldo-keto reductase family 1 member C2)
- NRG1 (neuregulin 1)
- ZWINT (ZW10 interacting kinetochore protein)
- IGHM (immunoglobulin heavy constant mu)
- AMOT (angiomotin)
- NKAPD1 (NKAP domain containing 1)
- GNL3L (G protein nucleolar 3 like)
- ZNF586 (zinc finger protein 586)
- VCAM1 (vascular cell adhesion molecule 1)
- EML3 (EMAP like 3)
- ENSA (endosulfine alpha)
- HUS1 (HUS1 checkpoint clamp component)
- NPAS1 (neuronal PAS domain protein 1)
- FOXI1 (forkhead box I1)
- C11orf58 (chromosome 11 open reading frame 58)
- ADCY3 (adenylate cyclase 3)
- FERMT2 (FERM domain containing kindlin 2)
- ESR1 (estrogen receptor 1)
- ACAP1 (ArfGAP with coiled-coil, ankyrin repeat and PH domains 1)
- ALDH3B1 (aldehyde dehydrogenase 3 family member B1)
- SRPK3 (SRSF protein kinase 3)
- LMF2 (lipase maturation factor 2)
- IQGAP1 (IQ motif containing GTPase activating protein 1)
- EPS8 (EGFR pathway substrate 8, signaling adaptor)
- TP53BP1 (tumor protein p53 binding protein 1)
- RFC5 (replication factor C subunit 5)
- MKNK1 (MAPK interacting serine/threonine kinase 1)
- EGFR (epidermal growth factor receptor)
- CFH (complement factor H)
- IGF2R (insulin like growth factor 2 receptor)
- COPS8 (COP9 signalosome subunit 8)
- PAGR1 (PAXIP1 associated glutamate rich protein 1)
- ABCB4 (ATP binding cassette subfamily B member 4)
- KAT6A (lysine acetyltransferase 6A)
- DDR2 (discoidin domain receptor tyrosine kinase 2)
- C21orf91 (chromosome 21 open reading frame 91)
- CDC25B (cell division cycle 25B)
- SUGCT (succinyl-CoA:glutarate-CoA transferase)
- GTF2F1 (general transcription factor IIF subunit 1)
- ANXA2P1 (annexin A2 pseudogene 1)
- HTRA2 (HtrA serine peptidase 2)
- CHIT1 (chitinase 1)
- DST (dystonin)
- PKP3 (plakophilin 3)
- FBXL6 (F-box and leucine rich repeat protein 6)
- DUSP10 (dual specificity phosphatase 10)
- ARPP19 (cAMP regulated phosphoprotein 19)
- CEP68 (centrosomal protein 68)
- CST8 (cystatin 8)
- ADCYAP1 (adenylate cyclase activating polypeptide 1)
- PDLIM2 (PDZ and LIM domain 2)
- AKR7A2 (aldo-keto reductase family 7 member A2)
- ANKRD12 (ankyrin repeat domain 12)
- GLRX (glutaredoxin)
- DCPH1 (damage control phosphatase 1)
- CCNA2 (cyclin A2)
- IDH2 (isocitrate dehydrogenase (NADP(+)) 2)
- INF2 (inverted formin 2)
- TRIM13 (tripartite motif containing 13)
- DNTTIP2 (deoxynucleotidyltransferase terminal interacting protein 2)
- PRY (PTPN13 like Y-linked)
- BIRC2 (baculoviral IAP repeat containing 2)
- DPM3 (dolichyl-phosphate mannosyltransferase subunit 3, regulatory)
- PLS1 (plastin 1)
- DICER1 (dicer 1, ribonuclease III)
- AURKA (aurora kinase A)
- MRPL24 (mitochondrial ribosomal protein L24)
- CDH4 (cadherin 4)
- AKR1A1 (aldo-keto reductase family 1 member A1)
- CHMP1B (charged multivesicular body protein 1B)
- PLCB3 (phospholipase C beta 3)
- FBXO24 (F-box protein 24)
- EID1 (EP300 interacting inhibitor of differentiation 1)
- CLIC1 (CLIC family member 1)
- RABL6 (RAB, member RAS oncogene family like 6)
- DNMT3L (DNA methyltransferase 3 like)
- AAK1 (AP2 associated kinase 1)
- EP300 (EP300 lysine acetyltransferase)
- GOLGA2 (golgin A2)
- SPINK2 (serine peptidase inhibitor Kazal type 2)
- SHC1 (SHC adaptor protein 1)
- PSMB5 (proteasome 20S subunit beta 5)
- HECA (HECA ribonucleoprotein granule regulator)
- GNAT1 (G protein subunit alpha transducin 1)
- ERG28 (ergosterol biosynthesis 28 homolog)
- CLN3 (CLN3 lysosomal/endosomal transmembrane protein, battenin)
- CLEC4A (C-type lectin domain family 4 member A)
- FADS3 (fatty acid desaturase 3)

Down-regulated or lower (116):
FGF2, TRAM2, CIAO3, KIF14, CAPN2, PTPRC, IL16, RRP8, PRKACA, ASXL2, H2AC6, HLA-DRA, APBA2, SMNDC1, GPX7, ATG2B, ASB4, TCERG1, EHMT1, ST3GAL5, ENDOU, GRAMD4, APOOL, ARF1, GIP,
AP1M2, GABRQ, TJP1, GGNBP2, GPC4, APC2, CABIN1, FAM149B1, FER1L4, GUCY1A2, PLK1, SLF2, ARL1, ABHD2, EIF4EBP1, CHMP6, GNPAT, POLD4, ATP2A3, FKBP4, H3-3B, CHI3L1, APOBEC1, CD86, FTCD,
ANKRA2, TBX19, ATP6V1D, HLA-DMA, CCL5, CAPG, ARFIP1, NRAS, CDC40, KIAA0753, BBS4, NPM1, TOR1A, ABCA7, IL27RA, PAICS, GRIK3, KIF18B, ACTG1, TRIB1, POP4, ELP1, NALF2, ASTN1, URI1,
GRIA3, MRPL19, BCLAF1, GABBR1, CASP2, ATP2C1, DNAI2, DRAP1, LPGAT1, HES1, ZMYM2, BCL6, EXTL1, FOLH1, ADRA1A, IKBKE, GART, CDC25A, BCAR3, E2F3, TSPAN4, RRS1, CDC42EP2, GNA11, RPS6,
SHLD2, GABRG2, BGN, GH2, CTTN, ASIC4, CBS, RFX5, GAS7, GFRA3, PSMG1, CTNS, DPP6, HPGDS, FRMPD4, ADAM22
